Organism: Homo sapiens
Source: Enrichr library LINCS L1000 Chem Pert
Set type: genes differentially expressed after treatment with a drug or compound
Resource: https://clue.io/

Up-regulated or higher (77):
AAGAB, ACP1, ACTN2, ADAMTS5, ADCY2, AK2, AKR1C2, AMDHD2, ANKRD12, APOE, ARHGAP12, ASRGL1, C1orf56, C2CD5, CACNA2D2, CACNA2D3, CACTIN, CALM1, CASKIN2, CBLL1, CCDC144A, CCL25, CD81, CDH3, CDHR1,
CEP76, CLN3, CPD, DENND2D, DNMT3L, DTX3, ENTPD1, EP300, EPN2, ERLIN1, ERMP1, ESR2, FABP1, FBN1, FGA, FOXI1, FRS3, FSCN1, GDI2, GID8, GLUL, GTSE1, HBEGF, HDAC5, HNRNPF,
HPRT1, HSD17B11, IAPP, ITGA2, JUN, KDM4A, MAIP1, MAPKBP1, MISP, MRM2, PKP3, PLS1, PMAIP1, POLD4, POLE2, PRKAG2, PROS1, PTK2B, PTPRF, RPA2, SDHAF3, SYNE2, SYNGR3, THAP11, TRIM13,
WASHC3, ZNF132

Down-regulated or lower (38):
ADAMTS7, ADCK2, AKT1, ASAP3, AURKA, B4GALT7, BBS7, BLCAP, BLVRA, BRD4, BZW1, CACNB1, CADM4, CASP1, CCDC40, CCNH, CDC5L, CEACAM7, CENPC, CHMP3, CLCA2, CNOT4, COL10A1, COL11A1, COL11A2,
COL16A1, CREB3L1, DNAJC1, EML3, HLA-DMA, IARS2, IGFBP1, ITCH, LAMB4, LDAH, LINC00574, MTCL1, PUF60

Set: CPC006 HCC515 24H-ski ii-40.0
